# LJP005 PC3 24H-NVP-AUY922-0.37

Organism: Homo sapiens
Source: Enrichr library LINCS L1000 Chem Pert
Set type: genes differentially expressed after treatment with a drug or compound
Resource: https://clue.io/

Up-regulated or higher (87):
- AUTS2 (activator of transcription and developmental regulator AUTS2)
- AVPI1 (arginine vasopressin induced 1)
- BAG3 (BAG cochaperone 3)
- CBLB (Cbl proto-oncogene B)
- CCNB2 (cyclin B2)
- CEMIP2 (cell migration inducing hyaluronidase 2)
- CGA (glycoprotein hormones, alpha polypeptide)
- CHD1 (chromodomain helicase DNA binding protein 1)
- CHORDC1 (cysteine and histidine rich domain containing 1)
- CLU (clusterin)
- COL2A1 (collagen type II alpha 1 chain)
- CSNK1E (casein kinase 1 epsilon)
- CSRP1 (cysteine and glycine rich protein 1)
- CTSB (cathepsin B)
- CYP1B1 (cytochrome P450 family 1 subfamily B member 1)
- DAB2 (DAB adaptor protein 2)
- DAPK1 (death associated protein kinase 1)
- DCLK1 (doublecortin like kinase 1)
- DDIT4 (DNA damage inducible transcript 4)
- DNAJA1 (DnaJ heat shock protein family (Hsp40) member A1)
- DNAJB1 (DnaJ heat shock protein family (Hsp40) member B1)
- DNM1L (dynamin 1L)
- ENC1 (ectodermal-neural cortex 1)
- ETS2 (ETS proto-oncogene 2, transcription factor)
- FAM171A1 (family with sequence similarity 171 member A1)
- FLRT2 (fibronectin leucine rich transmembrane protein 2)
- FXR1 (FMR1 autosomal homolog 1)
- GAB2 (GRB2 associated binding protein 2)
- GLUL (glutamate-ammonia ligase)
- GPM6B (glycoprotein M6B)
- HERPUD1 (homocysteine inducible ER protein with ubiquitin like domain 1)
- HEY1 (hes related family bHLH transcription factor with YRPW motif 1)
- HSP90AB1 (heat shock protein 90 alpha family class B member 1)
- HSP90B1 (heat shock protein 90 beta family member 1)
- HSPA1A (heat shock protein family A (Hsp70) member 1A)
- HSPA6 (heat shock protein family A (Hsp70) member 6)
- HSPB8 (heat shock protein family B (small) member 8)
- HSPD1 (heat shock protein family D (Hsp60) member 1)
- HSPH1 (heat shock protein family H (Hsp110) member 1)
- ICAM1 (intercellular adhesion molecule 1)
- ID4 (inhibitor of DNA binding 4)
- IGHM (immunoglobulin heavy constant mu)
- IGKV4-1 (immunoglobulin kappa variable 4-1)
- IGLL1 (immunoglobulin lambda like polypeptide 1)
- ITM2A (integral membrane protein 2A)
- KLF9 (KLF transcription factor 9)
- KRT18 (keratin 18)
- KRT8 (keratin 8)
- LGALS8 (galectin 8)
- MAP7 (microtubule associated protein 7)
- MFAP5 (microfibril associated protein 5)
- NCOA1 (nuclear receptor coactivator 1)
- NPR3 (natriuretic peptide receptor 3)
- NR3C1 (nuclear receptor subfamily 3 group C member 1)
- NXN (nucleoredoxin)
- OLFML2B (olfactomedin like 2B)
- P4HA2 (prolyl 4-hydroxylase subunit alpha 2)
- PDE2A (phosphodiesterase 2A)
- PDE4D (phosphodiesterase 4D)
- PELI1 (pellino E3 ubiquitin protein ligase 1)
- QPRT (quinolinate phosphoribosyltransferase)
- RAPGEF2 (Rap guanine nucleotide exchange factor 2)
- RETREG1 (reticulophagy regulator 1)
- RSL1D1 (ribosomal L1 domain containing 1)
- RYBP (RING1 and YY1 binding protein)
- S100P (S100 calcium binding protein P)
- SELENOP (selenoprotein P)
- SERPINH1 (serpin family H member 1)
- SGK1 (serum/glucocorticoid regulated kinase 1)
- SIK1 (salt inducible kinase 1)
- SIRT3 (sirtuin 3)
- SLC2A3 (solute carrier family 2 member 3)
- SLC39A14 (solute carrier family 39 member 14)
- SLC7A5 (solute carrier family 7 member 5)
- SMNDC1 (survival motor neuron domain containing 1)
- SSBP2 (single stranded DNA binding protein 2)
- SSPN (sarcospan)
- STK26 (serine/threonine kinase 26)
- STOM (stomatin)
- TENT5A (terminal nucleotidyltransferase 5A)
- TIMP3 (TIMP metallopeptidase inhibitor 3)
- TLK2 (tousled like kinase 2)
- TNNT1 (troponin T1, slow skeletal type)
- TRAM1 (translocation associated membrane protein 1)
- TSKU (tsukushi, small leucine rich proteoglycan)
- TXNL4B (thioredoxin like 4B)
- ZNF165 (zinc finger protein 165)

Down-regulated or lower (88):
- ADH5 (alcohol dehydrogenase 5 (class III), chi polypeptide)
- AKAP12 (A-kinase anchoring protein 12)
- AKR7A2 (aldo-keto reductase family 7 member A2)
- ALDH1A3 (aldehyde dehydrogenase 1 family member A3)
- AMDHD2 (amidohydrolase domain containing 2)
- APPBP2 (amyloid beta precursor protein binding protein 2)
- ASPH (aspartate beta-hydroxylase)
- BNIP3 (BCL2 interacting protein 3)
- CALM1 (calmodulin 1)
- CALML3 (calmodulin like 3)
- CAPN3 (calpain 3)
- CCDC85B (coiled-coil domain containing 85B)
- CCNE2 (cyclin E2)
- CD36 (CD36 molecule (CD36 blood group))
- CDKN1A (cyclin dependent kinase inhibitor 1A)
- CEACAM5 (CEA cell adhesion molecule 5)
- CENPU (centromere protein U)
- CKLF (chemokine like factor)
- CRYBG1 (crystallin beta-gamma domain containing 1)
- CSTA (cystatin A)
- CX3CR1 (C-X3-C motif chemokine receptor 1)
- CXCL1 (C-X-C motif chemokine ligand 1)
- CXCL8 (C-X-C motif chemokine ligand 8)
- DBI (diazepam binding inhibitor, acyl-CoA binding protein)
- DHRS2 (dehydrogenase/reductase 2)
- DMAC2L (distal membrane arm assembly component 2 like)
- E2F2 (E2F transcription factor 2)
- EMP1 (epithelial membrane protein 1)
- ENOSF1 (enolase superfamily member 1)
- EREG (epiregulin)
- ETFB (electron transfer flavoprotein subunit beta)
- ETV1 (ETS variant transcription factor 1)
- F2R (coagulation factor II thrombin receptor)
- FABP4 (fatty acid binding protein 4)
- FERMT1 (FERM domain containing kindlin 1)
- FEZ1 (fasciculation and elongation protein zeta 1)
- FRZB (frizzled related protein)
- FXYD3 (FXYD domain containing ion transport regulator 3)
- G0S2 (G0/G1 switch 2)
- GALNT12 (polypeptide N-acetylgalactosaminyltransferase 12)
- GNAS (GNAS complex locus)
- GOLGA8A (golgin A8 family member A)
- HES1 (hes family bHLH transcription factor 1)
- HLA-DRA (major histocompatibility complex, class II, DR alpha)
- HMGA2 (high mobility group AT-hook 2)
- HOPX (HOP homeobox)
- HS3ST1 (heparan sulfate-glucosamine 3-sulfotransferase 1)
- IER3 (immediate early response 3)
- IFIT1 (interferon induced protein with tetratricopeptide repeats 1)
- IL17RB (interleukin 17 receptor B)
- IL1B (interleukin 1 beta)
- ISG15 (ISG15 ubiquitin like modifier)
- KIAA0485
- KLHDC2 (kelch domain containing 2)
- LIF (LIF interleukin 6 family cytokine)
- LOC728855
- LSM5 (LSM5 homolog, U6 small nuclear RNA and mRNA degradation associated)
- MAPT (microtubule associated protein tau)
- MGAT2 (alpha-1,6-mannosyl-glycoprotein 2-beta-N-acetylglucosaminyltransferase)
- MGP (matrix Gla protein)
- MMP1 (matrix metallopeptidase 1)
- MMP7 (matrix metallopeptidase 7)
- MOXD1 (monooxygenase DBH like 1)
- MYO1B (myosin IB)
- NQO1 (NAD(P)H quinone dehydrogenase 1)
- NT5E (5'-nucleotidase ecto)
- OASL (2'-5'-oligoadenylate synthetase like)
- OSBPL10 (oxysterol binding protein like 10)
- PLAT (plasminogen activator, tissue type)
- PLAU (plasminogen activator, urokinase)
- POLD4 (DNA polymerase delta 4, accessory subunit)
- POLE2 (DNA polymerase epsilon 2, accessory subunit)
- RARRES2 (retinoic acid receptor responder 2)
- RBP1 (retinol binding protein 1)
- RFC4 (replication factor C subunit 4)
- S100A2 (S100 calcium binding protein A2)
- SERPINB2 (serpin family B member 2)
- SFN (stratifin)
- SLC4A4 (solute carrier family 4 member 4)
- SPAG4 (sperm associated antigen 4)
- STK39 (serine/threonine kinase 39)
- TCIM (transcriptional and immune response regulator)
- THYN1 (thymocyte nuclear protein 1)
- TM7SF2 (transmembrane 7 superfamily member 2)
- TP53I3 (tumor protein p53 inducible protein 3)
- UBE2E3 (ubiquitin conjugating enzyme E2 E3)
- VAV3 (vav guanine nucleotide exchange factor 3)
- ZBTB20 (zinc finger and BTB domain containing 20)
